Organism: Homo sapiens
Source: Enrichr library LINCS L1000 Chem Pert
Set type: genes differentially expressed after treatment with a drug or compound
Resource: https://clue.io/

Up-regulated or higher (113):
- LAP3 (leucine aminopeptidase 3)
- ASRGL1 (asparaginase and isoaspartyl peptidase 1)
- SNCA (synuclein alpha)
- RARB (retinoic acid receptor beta)
- ASIC2 (acid sensing ion channel subunit 2)
- CREB3L1 (cAMP responsive element binding protein 3 like 1)
- APOE (apolipoprotein E)
- TRIM13 (tripartite motif containing 13)
- VAV3 (vav guanine nucleotide exchange factor 3)
- AP2S1 (adaptor related protein complex 2 subunit sigma 1)
- CEP83 (centrosomal protein 83)
- ARHGEF3 (Rho guanine nucleotide exchange factor 3)
- EPOR (erythropoietin receptor)
- DNAH9 (dynein axonemal heavy chain 9)
- TM4SF1 (transmembrane 4 L six family member 1)
- STXBP2 (syntaxin binding protein 2)
- CCR9 (C-C motif chemokine receptor 9)
- PNLIPRP2 (pancreatic lipase related protein 2 (gene/pseudogene))
- CCL18 (C-C motif chemokine ligand 18)
- ARHGAP25 (Rho GTPase activating protein 25)
- ADCY2 (adenylate cyclase 2)
- APEH (acylaminoacyl-peptide hydrolase)
- NUDT21 (nudix hydrolase 21)
- ABCA5 (ATP binding cassette subfamily A member 5)
- LAMA2 (laminin subunit alpha 2)
- HLF (HLF transcription factor, PAR bZIP family member)
- BIRC2 (baculoviral IAP repeat containing 2)
- ADRB3 (adrenoceptor beta 3)
- UBE2C (ubiquitin conjugating enzyme E2 C)
- UTP14A (UTP14A small subunit processome component)
- BOP1 (BOP1 ribosomal biogenesis factor)
- CDHR1 (cadherin related family member 1)
- ADCYAP1 (adenylate cyclase activating polypeptide 1)
- FOXRED2 (FAD dependent oxidoreductase domain containing 2)
- CACYBP (calcyclin binding protein)
- HIGD1B (HIG1 hypoxia inducible domain family member 1B)
- CYP3A43 (cytochrome P450 family 3 subfamily A member 43)
- REX1BD (required for excision 1-B domain containing)
- SLC27A3 (solute carrier family 27 member 3)
- AMDHD2 (amidohydrolase domain containing 2)
- CEP97 (centrosomal protein 97)
- NOTCH1 (notch receptor 1)
- CDC45 (cell division cycle 45)
- ATG9A (autophagy related 9A)
- NR2F6 (nuclear receptor subfamily 2 group F member 6)
- MYG1 (MYG1 exonuclease)
- DCAF10 (DDB1 and CUL4 associated factor 10)
- CCDC81 (coiled-coil domain containing 81)
- UBQLN2 (ubiquilin 2)
- RBM15B (RNA binding motif protein 15B)
- ASB4 (ankyrin repeat and SOCS box containing 4)
- PSMD9 (proteasome 26S subunit, non-ATPase 9)
- CENPS (centromere protein S)
- PRKAG2 (protein kinase AMP-activated non-catalytic subunit gamma 2)
- CTBP1 (C-terminal binding protein 1)
- HLTF (helicase like transcription factor)
- HDC (histidine decarboxylase)
- F11R (F11 receptor)
- FBXL12 (F-box and leucine rich repeat protein 12)
- CRYGB (crystallin gamma B)
- CASP10 (caspase 10)
- SH3BP5 (SH3 domain binding protein 5)
- DSG2 (desmoglein 2)
- SYK (spleen associated tyrosine kinase)
- ARHGEF15 (Rho guanine nucleotide exchange factor 15)
- ASS1 (argininosuccinate synthase 1)
- ARID5B (AT-rich interaction domain 5B)
- CIAO3 (cytosolic iron-sulfur assembly component 3)
- ACSBG1 (acyl-CoA synthetase bubblegum family member 1)
- CSTF2 (cleavage stimulation factor subunit 2)
- HNF4G (hepatocyte nuclear factor 4 gamma)
- CREB1 (cAMP responsive element binding protein 1)
- XPNPEP2 (X-prolyl aminopeptidase 2)
- SYNGR3 (synaptogyrin 3)
- ANP32A (acidic nuclear phosphoprotein 32 family member A)
- PKP3 (plakophilin 3)
- ARID4B (AT-rich interaction domain 4B)
- AKIRIN2-AS1
- PMPCA (peptidase, mitochondrial processing subunit alpha)
- ATP6V0A1 (ATPase H+ transporting V0 subunit a1)
- CACNA1D (calcium voltage-gated channel subunit alpha1 D)
- INHBE (inhibin subunit beta E)
- H4C3 (H4 clustered histone 3)
- CCL25 (C-C motif chemokine ligand 25)
- COL1A1 (collagen type I alpha 1 chain)
- ATP11A (ATPase phospholipid transporting 11A)
- GYS1 (glycogen synthase 1)
- ST3GAL6 (ST3 beta-galactoside alpha-2,3-sialyltransferase 6)
- ERLIN1 (ER lipid raft associated 1)
- CFH (complement factor H)
- ETAA1 (ETAA1 activator of ATR kinase)
- KIF5C (kinesin family member 5C)
- DDIT4 (DNA damage inducible transcript 4)
- KRT5 (keratin 5)
- JPT2 (Jupiter microtubule associated homolog 2)
- JUN (Jun proto-oncogene, AP-1 transcription factor subunit)
- TCERG1 (transcription elongation regulator 1)
- NPHS1 (NPHS1 adhesion molecule, nephrin)
- HIGD2A (HIG1 hypoxia inducible domain family member 2A)
- AKR1A1 (aldo-keto reductase family 1 member A1)
- CCDC106 (coiled-coil domain containing 106)
- HSD17B11 (hydroxysteroid 17-beta dehydrogenase 11)
- NMT1 (N-myristoyltransferase 1)
- MVB12B (multivesicular body subunit 12B)
- AASS (aminoadipate-semialdehyde synthase)
- FZD7 (frizzled class receptor 7)
- CARMIL1 (capping protein regulator and myosin 1 linker 1)
- CPS1 (carbamoyl-phosphate synthase 1)
- ABCA6 (ATP binding cassette subfamily A member 6)
- ADH5 (alcohol dehydrogenase 5 (class III), chi polypeptide)
- CRYGA (crystallin gamma A)
- GTF2H3 (general transcription factor IIH subunit 3)
- PPIL2 (peptidylprolyl isomerase like 2)

Down-regulated or lower (51):
- ALDH6A1 (aldehyde dehydrogenase 6 family member A1)
- ALDOA (aldolase, fructose-bisphosphate A)
- APBB2 (amyloid beta precursor protein binding family B member 2)
- API5 (apoptosis inhibitor 5)
- ATP2A3 (ATPase sarcoplasmic/endoplasmic reticulum Ca2+ transporting 3)
- ATXN7L1 (ataxin 7 like 1)
- AVEN (apoptosis and caspase activation inhibitor)
- BDH2 (3-hydroxybutyrate dehydrogenase 2)
- BFSP1 (beaded filament structural protein 1)
- CD80 (CD80 molecule)
- CDC42 (cell division cycle 42)
- CHD3 (chromodomain helicase DNA binding protein 3)
- CHL1 (cell adhesion molecule L1 like)
- CLEC1B (C-type lectin domain family 1 member B)
- COL6A1 (collagen type VI alpha 1 chain)
- COPB2 (coat protein complex I subunit beta 2)
- DHDDS (dehydrodolichyl diphosphate synthase subunit)
- DNAH3 (dynein axonemal heavy chain 3)
- DSP (desmoplakin)
- ELK4 (ETS transcription factor ELK4)
- EML3 (EMAP like 3)
- FBP2 (fructose-bisphosphatase 2)
- FRS3 (fibroblast growth factor receptor substrate 3)
- GABPB1 (GA binding protein transcription factor subunit beta 1)
- GPRC5B (G protein-coupled receptor class C group 5 member B)
- H2BC8 (H2B clustered histone 8)
- HSPH1 (heat shock protein family H (Hsp110) member 1)
- IGF2R (insulin like growth factor 2 receptor)
- IL16 (interleukin 16)
- MELK (maternal embryonic leucine zipper kinase)
- NALF2 (NALCN channel auxiliary factor 2)
- NPEPL1 (aminopeptidase like 1)
- PBX1 (PBX homeobox 1)
- PKLR (pyruvate kinase L/R)
- PMEPA1 (prostate transmembrane protein, androgen induced 1)
- PMS2P5 (PMS1 homolog 2, mismatch repair system component pseudogene 5)
- POLG2 (DNA polymerase gamma 2, accessory subunit)
- POP4 (POP4 ribonuclease P/MRP subunit)
- PRKACA (protein kinase cAMP-activated catalytic subunit alpha)
- PTPRK (protein tyrosine phosphatase receptor type K)
- RASA1 (RAS p21 protein activator 1)
- REEP4 (receptor accessory protein 4)
- RETREG2 (reticulophagy regulator family member 2)
- RPA1 (replication protein A1)
- RREB1 (ras responsive element binding protein 1)
- SKIC2 (SKI2 subunit of superkiller complex)
- TIMM9 (translocase of inner mitochondrial membrane 9)
- TLE1 (TLE family member 1, transcriptional corepressor)
- WNT7A (Wnt family member 7A)
- ZMYM2 (zinc finger MYM-type containing 2)
- ZNF83 (zinc finger protein 83)

Gene set: CPC006 SW948 6H-niclosamide-10.0
